CPC019 HA1E 6H-BRD-K64304398-10.0
Homo sapiens, Enrichr library LINCS L1000 Chem Pert

Set type: genes differentially expressed after treatment with a drug or compound
Resource: https://clue.io/

Up-regulated or higher (67):
- ABCG1 (ATP binding cassette subfamily G member 1)
- ACKR4 (atypical chemokine receptor 4)
- ACO2 (aconitase 2)
- ACOT9 (acyl-CoA thioesterase 9)
- AHCYL2 (adenosylhomocysteinase like 2)
- AKAP13 (A-kinase anchoring protein 13)
- AP2S1 (adaptor related protein complex 2 subunit sigma 1)
- ARHGAP32 (Rho GTPase activating protein 32)
- ARID4B (AT-rich interaction domain 4B)
- ATG12 (autophagy related 12)
- ATN1 (atrophin 1)
- ATP6V0C (ATPase H+ transporting V0 subunit c)
- ATP9A (ATPase phospholipid transporting 9A)
- BABAM2 (BRISC and BRCA1 A complex member 2)
- BCL6 (BCL6 transcription repressor)
- BFSP2 (beaded filament structural protein 2)
- BICC1 (BicC family RNA binding protein 1)
- C5 (complement C5)
- C6orf62 (chromosome 6 open reading frame 62)
- CCL5 (C-C motif chemokine ligand 5)
- CD44 (CD44 molecule (IN blood group))
- CDKN1C (cyclin dependent kinase inhibitor 1C)
- CENPN (centromere protein N)
- CGREF1 (cell growth regulator with EF-hand domain 1)
- CTAG2 (cancer/testis antigen 2)
- DECR1 (2,4-dienoyl-CoA reductase 1)
- DENR (density regulated re-initiation and release factor)
- DIAPH1 (diaphanous related formin 1)
- DPF2 (double PHD fingers 2)
- EIF5A (eukaryotic translation initiation factor 5A)
- FASTKD5 (FASTK mitochondrial RNA regulator 5)
- FMO5 (flavin containing dimethylaniline monoxygenase 5)
- GPRASP3 (G protein-coupled receptor associated sorting protein family member 3)
- HNRNPH2 (heterogeneous nuclear ribonucleoprotein H2)
- HRH3 (histamine receptor H3)
- HTR3A (5-hydroxytryptamine receptor 3A)
- IL17RC (interleukin 17 receptor C)
- INO80B (INO80 complex subunit B)
- KAT7 (lysine acetyltransferase 7)
- KAZN (kazrin, periplakin interacting protein)
- KHDRBS3 (KH RNA binding domain containing, signal transduction associated 3)
- KRIT1 (KRIT1 ankyrin repeat containing)
- MAU2 (MAU2 sister chromatid cohesion factor)
- MVB12B (multivesicular body subunit 12B)
- NFATC3 (nuclear factor of activated T cells 3)
- NFIB (nuclear factor I B)
- NRG1 (neuregulin 1)
- PACC1 (proton activated chloride channel 1)
- PGGT1B (protein geranylgeranyltransferase type I subunit beta)
- PIGF (phosphatidylinositol glycan anchor biosynthesis class F)
- PMS2P5 (PMS1 homolog 2, mismatch repair system component pseudogene 5)
- PPP1R17 (protein phosphatase 1 regulatory subunit 17)
- PRNP (prion protein (Kanno blood group))
- PRY (PTPN13 like Y-linked)
- PTPRF (protein tyrosine phosphatase receptor type F)
- QKI (QKI, KH domain containing RNA binding)
- RAB11FIP2 (RAB11 family interacting protein 2)
- RASA1 (RAS p21 protein activator 1)
- RMC1 (regulator of MON1-CCZ1)
- SERPINA6 (serpin family A member 6)
- SLC11A2 (solute carrier family 11 member 2)
- SNHG20 (small nucleolar RNA host gene 20)
- SYNRG (synergin gamma)
- TARBP1 (tRNA guanosine 2 -O-methyltransferase TARBP1)
- XRCC4 (X-ray repair cross complementing 4)
- ZNF821 (zinc finger protein 821)
- ZNF83 (zinc finger protein 83)

Down-regulated or lower (24):
- AGPAT3 (1-acylglycerol-3-phosphate O-acyltransferase 3)
- ADAM17 (ADAM metallopeptidase domain 17)
- TSKU (tsukushi, small leucine rich proteoglycan)
- BRD3OS (BRD3 opposite strand)
- PCBD1 (pterin-4 alpha-carbinolamine dehydratase 1)
- NPTN (neuroplastin)
- NPR1 (natriuretic peptide receptor 1)
- PPIL2 (peptidylprolyl isomerase like 2)
- ACYP2 (acylphosphatase 2)
- DNAJC15 (DnaJ heat shock protein family (Hsp40) member C15)
- ARMC1 (armadillo repeat containing 1)
- STK10 (serine/threonine kinase 10)
- AGPAT4 (1-acylglycerol-3-phosphate O-acyltransferase 4)
- ADARB1 (adenosine deaminase RNA specific B1)
- CMAS (cytidine monophosphate N-acetylneuraminic acid synthetase)
- ZNF148 (zinc finger protein 148)
- COPZ1 (coat protein complex I subunit zeta 1)
- ACAA2 (acetyl-CoA acyltransferase 2)
- IKBKE (inhibitor of nuclear factor kappa B kinase subunit epsilon)
- TCF12 (transcription factor 12)
- CTDP1 (CTD phosphatase 1)
- SYK (spleen associated tyrosine kinase)
- HFE (homeostatic iron regulator)
- NEU2 (neuraminidase 2)
